Gene list: Paclitaxel_SW 1088
Species: Homo sapiens
Database: Harmonizome dataset Tahoe Therapeutics Tahoe 100M Perturbation Atlas
Description: Paclitaxel perturbation in SW 1088 cell line (Tahoe Therapeutics)
Set type: drug perturbation
Association: gene-drug perturbation associations by differential expression of gene following drug perturbation
Measurement: gene expression by RNA-seq

Increased expression (100):
IGFBP3 FN1 KYNU HIP1 CDH13 FNIP1 EXT1 PDLIM5 AGAP1 VEGFC ITPR1 ERRFI1 GOLGB1 NRXN3 HNRNPA2B1 ANKIB1 MACF1 ZSWIM6 SQSTM1 INTS6 EFNA5 HMGA2 UBAP2 PSD3 RABGEF1
BBS9 BTBD9 AFF4 PTPRM ARHGAP24 OGDH ITGA2 GFPT1 VCL ANKRD36 MKI67 SEMA5A CNOT1 HNRNPC CLIC4 RALA BNIP3 SMG1 RND3 FTO BRAF SPOCK1 ALK SND1 RAD51B
SF3B1 GALNT11 LIMS1 CDK6 ANKHD1 CDH11 NR3C1 JARID2 OGT SPATS2L TMEM158 TPM1 ARB2A CDK13 ASXL1 WWOX SOX5 WLS BLTP1 DYNC1H1 PTPRK EXOC4 TIMP2 DMXL1 KRIT1
HNRNPU WDFY3 HSPA8 AHR OPTN COPA MBD5 CCND1 ZCCHC7 MCTP2 HERPUD1 ATM TPR PHF14 VMP1 COG6 UBE3C BICD1 RAB31 DSCAM ABL2 GPBP1 PCMT1 GSE1 TENT2

Decreased expression (100):
GAPDH, TMSB10, MT2A, VIM, HSPA5, COL1A2, B2M, COL6A3, HLA-B, TGFBI, CALU, TIMP3, PLOD2, TRIO, UBC, FTL, MT1X, SPARC, PTMA, LDHA, ATP13A3, NAMPT, SERPINE1, LOX, S100A10,
MARCKS, ZNF292, SLC2A1, LRRFIP1, S100A9, TXNIP, ITGA5, FAM13A, LMNA, LGALS1, RPL34, CALD1, S100A6, EGFR, AKAP12, PGK1, NDRG1, CADM1, WTAP, COL6A1, COL1A1, HLA-C, NUCKS1, CCNI, HILPDA,
GOLGA4, ERO1A, ENO1, SLC2A3, NOP58, EGR1, HIF1A, GBE1, UGCG, RPL36, RTN4, ARRDC3, ITM2B, RPS24, ELF2, TMEM41B, RPL23, TIMP1, RACK1, ANXA2, SLC16A1, SLC6A6, PHF21A, PTPN14, FAM162A,
ZNF395, P4HA2, CYP1B1, RPL28, GANAB, TFPI, TOP2A, LOC112694756, RRBP1, LOC102724023, CNOT2, FHIP1A, ZC3HAV1, SCD, LUC7L2, COL4A2, TPT1, GNAS, LGALS3, PFN1, TENT5A, SLC25A37, SEPTIN7, LMAN1, GPRC5A
